# BRD-K05649647_-666_HEPG2_6.0_h_20.0_um

Organism: Homo sapiens
Source: Harmonizome dataset LINCS L1000 CMAP Signatures of Differentially Expressed Genes for Small Molecules
Set type: small molecule perturbation
Association: gene-small molecule associations by differential expression of gene following small molecule perturbation
Measurement: gene expression by L1000 assay

Increased expression (46):
1060P11.3, AARS1, ATP2A2, BHLHE41, CAST, CD55, CDC42EP3, CEMIP, DDIT3, DDIT4, DNAJB9, DOK5, EDEM1, EMX2, EVI2A, FBN2, FKBP11, GFPT1, HERPUD1, HLA-DQA1, HSP90B1, HSPA13, HYOU1, IGKV4-1, LOC100505650,
MAFF, MAMLD1, MANF, MARS1, MSLN, MT1F, MT1M, MTHFD2, NIBAN1, NUCB2, PDE4B, PLCB1, PLEKHM1, PTX3, SEC31A, SLC7A1, SLC7A11, THBS1, TPM2, VCAN, WARS1

Decreased expression (29):
TAX1BP3, CHPT1, SOX4, STK26, HSPA8, CPVL, KRT14, KANK2, IFITM1, MAFB, MXRA5, IGFBP4, SORD, IFITM2, PLK1, CSRP2, ME1, FABP5, MAGEA3, MARCKSL1, SELENOP, GPX3, MCOLN1, IDI1, COCH,
ADH1B, FABP4, CDC20, CD59
